# RAD51C

Organism: Homo sapiens
Source: Harmonizome dataset LINCS L1000 CMAP CRISPR Knockout Consensus Signatures
Set type: gene perturbation
Association: gene-gene associations by differential expression of gene A following perturbation of gene B
Measurement: gene expression by L1000 assay

RAD51 paralog C. This gene is a member of the RAD51 family. RAD51 family members are highly similar to bacterial RecA and Saccharomyces cerevisiae Rad51 and are known to be involved in the homologous recombination and repair of DNA. This protein can interact with other RAD51 paralogs and is reported to be important for Holliday junction resolution. Mutations in this gene are associated with Fanconi anemia-like syndrome. This gene is one of four localized to a region of chromosome 17q23 where amplification occurs frequently in breast tumors. Overexpression of the four genes during amplification has been observed and suggests a possible role in tumor progression. Alternative splicing results in multiple transcript variants. [provided by RefSeq, Jul 2013] (NCBI Entrez Gene Database, 5889)

Increased expression (250):
CA2, SSBP2, ID1, AKR1C3, JCHAIN, RAD23B, ITGA6, FZD6, ID3, ID4, IFITM1, FGF13, LTF, TADA2A, SELENOP, TRAM1, TRIM22, ENPP2, LY96, KCNJ15, RRS1, LPXN, PAK1, MGP, IFI16,
ATP6V1D, ID2, NDN, DDR2, TTN, STOM, GLIPR1, TBX2, SFRP1, ERAP2, EIF2S3, TPM2, ACP5, ITM2C, MYBPC1, DLST, CD52, KRT13, CTSS, CSRP3, SH3YL1, BEX4, TPD52L1, S100P, HLA-DRA,
GALNT12, FERMT1, CD53, PIP5K1B, GATM, CLDND1, SLC6A8, DUSP5, UGP2, PSMD10, TPM4, ST3GAL5, BHLHE41, LYZ, IGFBP6, PADI2, CAV1, LPAR6, F13A1, NRN1, TMEM230, BTG2, SLC4A4, SERPINB9, ETS1,
ACTA1, IMPA2, CCNG1, MARCHF7, DCPH1, DNTT, MXI1, NLRP2, RGCC, EXOC5, MYO1C, CHMP1B, RNF125, SLC16A1, USP14, FLNA, SELENOT, CARHSP1, FAS, MDFIC, POU2AF1, FZD5, APOBEC3G, MYOT, ABCG2,
HACD3, ALDH5A1, RNF167, CXCL13, CLCA4, CPA3, PPP1R3C, FXYD3, DNAJB9, MZB1, PDIA3, CLCA2, SLC14A1, WNT5A, CTSC, CSTA, TMT1A, SLC22A4, LTBP1, MT1F, GJA1, PLPBP, ESRP1, CEACAM6, PLPP3,
SYT1, LAMP3, COL4A6, RETREG1, ITM2A, TIMM9, LMBRD1, ALOX5, TAF12, HACD1, PODXL, ANXA3, AKR1B10, NMRK1, ATRAID, BCL6, MPHOSPH8, CDKN1A, SPRR3, MAX, METRN, RSL1D1, PLCB1, PSAP, FNBP1,
ZDHHC6, MAL, CCN2, IFNGR1, RMND1, GCH1, RBMS1, HOPX, HSPD1, ADCY3, SLN, PBXIP1, MGAM, TIGAR, CPVL, SPINT2, BCL11B, ACE2, PBX1, SERPINA1, DGLUCY, LAPTM4A, ABHD17B, EEIG1, CANX,
EDN1, FOXN3, TBX3, ADAT1, PRKCH, CD48, RASSF2, ADD3, PEG3, RIDA, HPGD, NHERF1, CD96, NQO1, RPP14, FABP7, ELF1, PTPN22, TNNC1, PRKCQ, MMP12, DAZAP2, ATG5, ARPC5, CD59,
GYPC, TGIF1, ACYP2, KRT7, RHOH, HLA-B, PLP1, CRYAB, TMEM47, MBD1, CXADR, TOX, DKK3, ANXA1, FAR2, SET, S100A8, PTHLH, CORO1A, TCEA1, S100A14, SELL, SERPINB2, CLEC7A, CITED2,
CD200, PFKP, ZFP36, SP140L, SPCS1, RBM34, RGS13, DUSP22, PLIN3, ENTPD1, GUCY2C, TPBG, PTP4A1, NEBL, ADM, SLC1A1, RNASET2, NPC2, PMM2, MYL2, MSL1, CNN2, PDE4B, CSRP2, STON1

Decreased expression (250):
DEGS1, TIMM22, NNMT, APOD, IGFBP1, PRAME, VTCN1, NVL, CXCR4, PIN1, CP, NOTCH2, PRKAR2B, ARHGAP29, CTH, ESR1, DHCR24, COCH, ACSL1, COG2, SIDT2, LYN, FASN, C3, CLGN,
GAL, RAD51C, JAG1, SKIC2, PLXNB2, NMU, HMGCS1, CHAC1, KLK11, NPY, SPON2, ALDH3A2, ELOVL5, COL9A2, CANT1, PEG10, PCP4, SCGB2A2, MLPH, AEBP1, TDO2, RPS4Y1, TSPO, EML3, LGR4,
LGALS1, NBPF10, CST6, LRRC15, HS2ST1, SNX11, BCHE, KIF1A, ATP6V0A1, DCLK1, SLC43A3, RELN, TBC1D8, PLAAT3, KLHDC10, DSP, ADGRF5, SLC2A6, PDGFRL, ASPN, EVI5, TM7SF2, YTHDF1, SERPING1, PLEKHM1,
NOTCH2NLA, FLOT1, NARF, RTN1, CIT, KEAP1, DNAJC12, VAV3, MPDZ, TIMP1, NNAT, DDX11, PSMC5, SFN, C4BPA, CTBP2, SCGB1D2, GLA, NME1, FKBP9, NSF, GPX3, GTSE1, C2, TSPAN12,
GNAS, CYP51A1, SYT17, LAMP5, FTSJ3, MYO6, DYNC1H1, ITGAV, PHGDH, MDK, CENPM, CPB1, TFPI2, MAD1L1, PRG2, PHTF2, VAMP2, MYH10, C4BPB, TBCD, SCGB2A1, CUEDC1, RANGAP1, SMURF2, NINJ2,
SIKE1, TRIB3, CBX1, USP32P2, TRAPPC4, LSM5, SNF8, PRKAR1A, NAXD, DYNC1LI1, GUSB, SPTAN1, TMEM176B, SMYD3, NUP210, SC5D, NAV2, HAL, TFR2, RALYL, ATP2B2, CASD1, TACO1, DCXR, H1-0,
ASRGL1, PKN1, TM4SF1, DDX42, LCP1, GPR88, HOXB6, RGS2, MUC16, MAGEA3, TRIM37, RNF43, COL10A1, CDC45, NBL1, TK1, SQLE, TFF3, ITIH1, GATA3, MFAP2, CBS, TTC38, POLR2D, SYNM,
GTF3C1, TRPM4, PRPF6, ELF4, STAT3, CDO1, MAZ, PIEZO2, ABHD2, KDELR3, ELOVL2, RABEP2, PHLDA2, AGTR1, GCAT, AKR1B1, NPRL2, TXNIP, NAV3, TMEM176A, SLIT2, KLK3, PNKP, DROSHA, ADSL,
TBC1D9, FDPS, WSB1, ELAC2, DNAJC6, CLDN3, ALB, CHKB, TOB2, HDAC9, ZIC1, SNU13, CDSN, GLRX2, SLC17A9, CENPT, SGCE, TOM1L1, SLC39A6, PMP22, MEIS2, FGFR1, CGA, RRAGA, TRIO,
LOC283683, RAI2, LORICRIN, HSPA1A, EIF4A3, MYT1, SGSM2, CILP, JUP, SNRNP70, BIK, RRP12, HOXB2, PLXNA1, CDK5RAP1, USP22, ACSL3, SRRT, SF3B2, SLC4A2, PCCA, DUSP6, BPIFA1, ZNF512B, REXO2

Link: https://ncbi.nlm.nih.gov/gene/5889
